Organism: Homo sapiens
Source: Harmonizome dataset CM4AI KOLF21J CRISPRi Gene Perturbation Atlas
Set type: gene perturbation
Association: gene-gene perturbation associations by differential expression of gene A following perturbation of gene B
Measurement: gene expression by RNA-seq

Increased expression (239):
TAS2R5, IQCJ, NRAP, OR10A2, SLC25A41, APLN, KCNJ9, PAX9, OLFM4, NEU4, MYCT1, SIRPB2, NCF4, HGD, HNF4A, SIX1, CD6, SRMS, SLC5A7, ADGRE3, HEATR9, BTN1A1, PRICKLE4, PCDHB1, PECAM1,
GFI1, ASMT, GSTT2, NCR2, KIAA1755, OR6J1, NR4A3, SMCO1, SPDEF, OR5A1, ABRA, MNX1, OR4D9, TMC3, CPLX3, UBE2U, POSTN, HAS1, F7, CELA1, FABP12, TMEM89, SHE, GNRHR, SLC37A2,
SPINT4, DRC5, KY, ROPN1B, TMIGD1, FRG2C, STX11, KRT80, SPRR2F, FMO1, ABCC12, TMPRSS3, EIF2S3B, NIBAN3, CCDC198, SPATA31H1, ERLN, LITAFD, FAM240C, CIMIP3, CIMAP1B, INSYN1, MINDY4B, MYMK, RTL9,
WDR64, SAG, CFC1, GDF10, TFEB, CACNA1S, CD79A, VSX2, CLDN2, FAM90A11, MAP1LC3C, PCDHA1, PCDHA3, SLC9A3, FAM186A, CCR3, KL, IL16, PRG3, FOXD4L5, TIMD4, SAMD11, IL1R2, VCX3B, SBSN,
CCR8, SLC35D3, DNAJB13, GLT1D1, F2RL3, SERINC4, C16orf78, IL25, FIBIN, PCDHGA7, LMOD3, LAMB3, PPP1R27, SLC6A17, OR56A3, SUPT20HL1, SERPINB11, KCNS1, ANKRD65, FBXO47, MAMLD1, CALHM3, KCNA2, P2RY13, TF,
ZC3H12D, RBM24, CYP2D6, CDH17, MOS, PRH2, IDI2, RGS4, MESP1, HMGB4, TEX19, PPP1R14D, SERPINB4, PLA1A, KLK14, ORM2, CFAP126, KLK6, BCL2L15, CCL25, RGR, CARD9, CRTAM, PHOX2A, BIN2,
UPK1B, GOLGA8K, ST18, POTEF, TMPRSS12, CCDC166, SLC28A1, RIIAD1, TGM4, GREM1, HSPB9, TMPRSS13, DNAH8, C10orf105, MAGEA2B, SHBG, ANXA1, BTG4, TMEM150B, ART4, PPP1R3C, CNGB1, HSPB7, GOLGA8H, MYO7A,
SIRT6, SERPINF1, VPS26B, ERI3, BBIP1, PTPRQ, CD24, KIF3A, MIXL1, RALB, PNN, ALS2CL, D2HGDH, LRP6, CASP8AP2, PXDC1, OVOL1, NUTM1, MSANTD1, CMTM6, TMEM176B, KLHDC1, RFC5, MKX, NLRP7,
CDHR4, GPRC5A, IRAK1, RPS20, GAS2L3, ZNF723, SCART1, SLC25A16, RAG2, MYL5, EFCAB13, MRPS6, HS6ST2, NANOS1, CISD1, UBE2V1, CCDC160, FAM174B, TINF2, NADSYN1, CTDSPL2, EFR3B, SNX30, TXNDC9, FAM229B,
BEND7, PPP4R1, ZSWIM4, PRPF4, KLC3, SNTG1, NTF4, DNAJB4, YDJC, MOSPD1, GDI2, FNDC3B, MYH10, ATXN1

Decreased expression (108):
- CASS4 (Cas scaffold protein family member 4)
- B3GNT3 (UDP-GlcNAc:betaGal beta-1,3-N-acetylglucosaminyltransferase 3)
- S1PR5 (sphingosine-1-phosphate receptor 5)
- BCHE (butyrylcholinesterase)
- EVI5L (ecotropic viral integration site 5 like)
- E4F1 (E4F transcription factor 1)
- CRTAC1 (cartilage acidic protein 1)
- GPHA2 (glycoprotein hormone subunit alpha 2)
- TSPOAP1 (TSPO associated protein 1)
- DMXL2 (Dmx like 2)
- C1orf162 (chromosome 1 open reading frame 162)
- AKAP14 (A-kinase anchoring protein 14)
- VIT (vitrin)
- GABRB2 (gamma-aminobutyric acid type A receptor subunit beta2)
- SPX (spexin hormone)
- COL19A1 (collagen type XIX alpha 1 chain)
- NOD2 (nucleotide binding oligomerization domain containing 2)
- CNTNAP4 (contactin associated protein family member 4)
- SLC35G5 (solute carrier family 35 member G5)
- SPINK6 (serine peptidase inhibitor Kazal type 6)
- HPCAL4 (hippocalcin like 4)
- ZNF503 (zinc finger protein 503)
- MYT1L (myelin transcription factor 1 like)
- MYO16 (myosin XVI)
- VCX3A (variable charge X-linked 3A)
- TBPL2 (TATA-box binding protein like 2)
- SPMIP11 (sperm microtubule inner protein 11)
- LMNTD1 (lamin tail domain containing 1)
- CD200R1 (CD200 receptor 1)
- AMN (amnion associated transmembrane protein)
- TMEM31 (transmembrane protein 31)
- UBE2L5 (ubiquitin conjugating enzyme E2 L5)
- AKR7A3 (aldo-keto reductase family 7 member A3)
- CDH22 (cadherin 22)
- RIN1 (Ras and Rab interactor 1)
- TM4SF19 (transmembrane 4 L six family member 19)
- C2CD4B (C2 calcium dependent domain containing 4B)
- TTC9B (tetratricopeptide repeat domain 9B)
- JHY (junctional cadherin complex regulator)
- NPFFR1 (neuropeptide FF receptor 1)
- MYH6 (myosin heavy chain 6)
- FAM124A (family with sequence similarity 124 member A)
- DOHH (deoxyhypusine hydroxylase)
- DLL1 (delta like canonical Notch ligand 1)
- SNTB2 (syntrophin beta 2)
- BTN3A1 (butyrophilin subfamily 3 member A1)
- ZBTB7A (zinc finger and BTB domain containing 7A)
- TRMT5 (tRNA methyltransferase 5)
- SUOX (sulfite oxidase)
- C15orf61 (chromosome 15 open reading frame 61)
- STAT4 (signal transducer and activator of transcription 4)
- SCN2A (sodium voltage-gated channel alpha subunit 2)
- ZNF597 (zinc finger protein 597)
- RBM27 (RNA binding motif protein 27)
- FOXB1 (forkhead box B1)
- KCTD8 (potassium channel tetramerization domain containing 8)
- SF3B5 (splicing factor 3b subunit 5)
- PHACTR4 (phosphatase and actin regulator 4)
- SFMBT1 (Scm like with four mbt domains 1)
- SPOPL (speckle type BTB/POZ protein like)
- TRPC6 (transient receptor potential cation channel subfamily C member 6)
- C2 (complement C2)
- LRRC66 (leucine rich repeat containing 66)
- ADGRD2 (adhesion G protein-coupled receptor D2)
- SOX8 (SRY-box transcription factor 8)
- NLRP10 (NLR family pyrin domain containing 10)
- IGFBP5 (insulin like growth factor binding protein 5)
- GPX7 (glutathione peroxidase 7)
- PNPLA6 (patatin like domain 6, lysophospholipase)
- STAM2 (signal transducing adaptor molecule 2)
- HPD (4-hydroxyphenylpyruvate dioxygenase)
- G0S2 (G0/G1 switch 2)
- DNAL1 (dynein axonemal light chain 1)
- PTPRB (protein tyrosine phosphatase receptor type B)
- NONO (non-POU domain containing octamer binding)
- CDC25C (cell division cycle 25C)
- ZNF775 (zinc finger protein 775)
- PLEKHA6 (pleckstrin homology domain containing A6)
- LYPD6 (LY6/PLAUR domain containing 6)
- GSPT2 (G1 to S phase transition 2)
- QSER1 (glutamine and serine rich 1)
- SERF1B (small EDRK-rich factor 1B)
- KCNIP4 (potassium voltage-gated channel interacting protein 4)
- SNAP29 (synaptosome associated protein 29)
- C11orf65 (chromosome 11 open reading frame 65)
- PSENEN (presenilin enhancer, gamma-secretase subunit)
- DEPDC1B (DEP domain containing 1B)
- TCF24 (transcription factor 24)
- PKP3 (plakophilin 3)
- API5 (apoptosis inhibitor 5)
- FA2H (fatty acid 2-hydroxylase)
- PKIB (cAMP-dependent protein kinase inhibitor beta)
- EMC6 (ER membrane protein complex subunit 6)
- KCNS3 (potassium voltage-gated channel modifier subfamily S member 3)
- RBM8A (RNA binding motif protein 8A)
- SLX4 (SLX4 structure-specific endonuclease subunit)
- MOV10 (Mov10 RNA helicase)
- H2AC8 (H2A clustered histone 8)
- CALM3 (calmodulin 3)
- CLDN12 (claudin 12)
- ALCAM (activated leukocyte cell adhesion molecule)
- FDXR (ferredoxin reductase)
- LAGE3 (L antigen family member 3)
- SYTL1 (synaptotagmin like 1)
- CEP41 (centrosomal protein 41)
- SOHLH2 (spermatogenesis and oogenesis specific basic helix-loop-helix 2)
- PTTG1 (PTTG1 regulator of sister chromatid separation, securin)
- SPRY2 (sprouty RTK signaling antagonist 2)

Gene set: PCCB
propionyl CoA carboxylase, beta polypeptide. The protein encoded by this gene is a subunit of the propionyl-CoA carboxylase (PCC) enzyme, which is involved in the catabolism of propionyl-CoA. PCC is a mitochondrial enzyme that probably acts as a dodecamer of six alpha subunits and six beta subunits. This gene encodes the beta subunit of PCC. Defects in this gene are a cause of propionic acidemia type II (PA-2). Multiple transcript variants encoding different isoforms have been found for this gene.[provided by RefSeq, May 2010] (NCBI Entrez Gene Database, 5096)
